Organism: Homo sapiens
Source: Harmonizome dataset LINCS L1000 CMAP Chemical Perturbation Consensus Signatures
Set type: small molecule perturbation
Association: gene-small molecule associations by differential expression of gene following small molecule perturbation
Measurement: gene expression by L1000 assay

Increased expression (240):
UTP20, RAD52, EGOT, PLAAT2, ZNF423, TTC27, PLBD1, HOXA3, UGT2A3, DOLPP1, SLC22A11, CC2D2B, CROT, ALPK3, HJURP, FKBP11, ENTPD2, PTCD1, PMFBP1, NECAB2, GRSF1, SULT4A1, BCS1L, MEIS2, CAPN6,
TRMT61A, RABEPK, PUS7L, LAS1L, PITPNC1, AZGP1P1, SPATS2, LRP2, PLA2G10, B9D1, UGGT2, SLC6A13, PRKRIP1, DECR2, UPK2, CD8A, FMO4, TUBD1, METTL22, EPS8L1, KXD1, DET1, PRDM11, ENOX1, CTRC,
OAS1, GPR4, MYRIP, PLN, RCBTB2, GRWD1, PSPC1, MAP3K13, GALR3, ACOX3, EML1, KRT37, NOC3L, GZMH, CTRB2, NHEJ1, LARS1, TULP3, GREB1L, DDO, GPR176, ASMT, C12orf43, SRSF3, BOK,
REG1A, WBP11, LST1, G6PC2, CYP24A1, TTPA, RAB3GAP1, TBCE, TARBP2, FOXE3, HYDIN, TXNDC15, PEX14, CAPN9, DDX42, EIF2D, DDX47, TACO1, GPR32, MRPL46, URB2, NOP2, EPHX3, MPP3, LGALS2,
BRCA1, H2AZ1, INTS3, NSUN6, ASPSCR1, UPF2, KCMF1, ANGPT4, FGL2, CD160, WNT8B, ZC3H4, TEX11, SYDE1, PPCDC, POU4F2, PSORS1C2, DGCR5, ZNF37BP, SLC17A1, ESRRG, CYP20A1, JCHAIN, MRM3, JAM3,
ORC3, LRIG2, PNPLA4, OIP5, ST7L, TPD52L2, ZNF473, HHIPL2, CDC6, PSMC3IP, CNOT7, H2AC8, SPAG4, PRLR, HOXA6, FAM174C, DYNC2H1, TBX10, AJAP1, FOXF2, LOC100130331, CLCN5, ABCA11P, RABGAP1L, GSTA3,
CDADC1, ICAM2, NAA80, GPATCH2, DRD3, OR1F1, TNFRSF17, CHST8, ZNF91, DIXDC1, EPB41L4B, PGAP2, QRICH1, COL8A2, ADM, YAP1, INTS13, RGSL1, USPL1, CD177, HP1BP3, TAPBPL, IQCH, CDK2AP1, TRPC3,
FIRRM, ZNF8, CARD8, ZWILCH, ZNF202, ZBTB7C, TCF7L2, SAXO6, AMOT, PARP2, TTC12, TLK2, DNAJA4, KIF18A, MLH3, UPK3A, ZNF544, SMG7, SLC6A14, VCAM1, IVL, CX3CR1, MADCAM1, CASQ2, SMIM2,
C1QTNF3, MS4A12, BHMT, ZNF197, GLA, TMEM47, ZNF140, PPY, TH, CDH6, RPL13A, GRM2, ARHGAP15, IL1B, MAP2K5, PFDN1, KCNAB3, CDCA3, GDF2, TULP1, MCAT, TSKS, TGFBI, KCNMB4, ANO10,
EPHA7, DHRS7B, TCTN1, ZNF189, LYN, SLC22A2, FXN, HOXC8, ZNF93, RAPGEF4, HSPA1L, KL, RGS11, NOL11, EMC9

Decreased expression (223):
PTPN1, C2CD2L, KDM5B, EGR3, SPTLC2, SLC36A1, ICAM3, MARCO, EFCAB14, SLC67A1, APPBP2, BDH1, ELMO2, ZNF672, LYVE1, GABRE, PPP1R16B, PRSS21, BHLHE40, SELENOP, LILRB5, SH3BP5, KIAA0040, RNASE1, FCHO1,
AKAP11, TCEA2, SOX4, RRP8, RAP1GAP, CLK2, MGLL, LIF, AHCYL1, GSTM2, KATNB1, TESK1, ZSWIM8, CLEC4M, ALDOC, KAT6A, SEC14L1, CTSB, FANCA, CFI, CCND3, TRIB1, APMAP, CTAGE9, IGFBP5,
GBP2, SLC29A2, IL1R1, COL7A1, CELSR2, RAB6A, CDK5R1, COG4, ETS2, HABP2, FMR1, HECTD3, PIAS3, PHF10, RGS17, PLP2, CRYBG2, FOSB, SUSD6, NCBP2, RAD9A, TNXB, IL1RAP, ATP6V1H, JAG1,
TNFAIP1, TSPAN3, DUSP6, EIF4A2, FDFT1, LZTS3, TMEM8B, MAP3K4, MFN1, PLAAT1, EZH2, ATMIN, COLEC11, NAPG, IER3, YIPF3, PHKB, MAP3K9, APH1A, LRP12, YWHAZ, ZNF778, RAB2A, ACSL1, CD22,
TCN2, CRYZ, ATP1A1, GDF11, TST, SEMA4D, SHANK2, NDP, PDYN, SCPEP1, RAB33A, CASK, PRKCD, PRR14, G6PD, CCR6, BAZ1A, C2, POR, ATRN, IGFBP2, ZNF768, YIF1A, TSPO, CR2,
ARL4C, PPP2R5A, TIMP2, CCNA1, SCNN1A, GPX3, HSBP1, DEFB1, GMCL1, PHKG2, LAPTM4B, ZNF451, PGRMC1, MMP19, GRIK2, LIMS3, FOLR2, AVL9, DHCR24, DLL3, SRPX, ZCCHC24, BCL3, TCAF1, PPP1CA,
RSF1, TSN, C1QL1, KCTD13, KIAA0319, SMPD1, PSMB1, NR0B2, GFPT2, VPS39, NDUFV2, ZDHHC13, PIK3CA, GRIA1, UXS1, ITGA10, ATP6AP2, RAB22A, APOA4, RALA, CUL9, FGF9, GDF15, RALYL, PROSER1,
EDC4, DENND1C, NPTXR, SLC19A2, DLX5, RAB11FIP1, HDAC1, CNKSR2, FCN3, LAMP1, WLS, AGER, LEPR, TIMP1, VSIG4, SCAMP1, MTUS1, PIM1, CACNG4, MBIP, ANGPTL8, UNC93B1, TRIM21, LRP4, PELI1,
CD72, PEX11B, ZNF318, PTK2B, ZNF274, IMPA2, ACAP2, HLX, GPR17, SNX13, S100A6, ATXN1, CTSZ, HMGCR, SEC24C, ATP10D, CP, CNOT6, SNED1, BEX4, CPT1A, ZBTB14, EPHA1

Gene list: BRD-K17610834
